# A_CA_04_2009_7dayMOI-10^5_None_GSE37569

Organism: Homo sapiens
Source: Harmonizome dataset GEO Signatures of Differentially Expressed Genes for Viral Infections
Set type: virus perturbation
Association: gene-virus associations by differential expression of gene following viral infection
Measurement: gene expression by microarray

Increased expression (300):
PLCL2, ERI1, POLD3, IQGAP2, CRELD2, SMC1B, CACUL1, XAF1, LTBR, CXCL16, ZMIZ2, ERAP1, VCPIP1, ZNF585A, ANKIB1, SFRP1, RAB8A, PRPF31, VASH2, MMP23B, TNFRSF8, NASP, SNTG1, PSMD14, GALNT6,
CCNYL1, PSME3IP1, CDC25C, TNFRSF4, PTGER4, EIF4E2, RAB8B, RCBTB1, SBNO2, CCL4, LPXN, ERH, TICRR, DCTD, NR5A1, WDHD1, SLC35D2, DTL, EIF1AD, LAP3, DLX1, TTC7A, EFL1, IFNG, KIAA0319L,
MTHFD2, RGS8, SUN3, CD80, PSME2, DEDD2, SERPINB9, MCHR1, BIN3, TMEM145, MMP14, MYBL2, ADAMTS3, CA6, CPNE7, OAS1, ADGRG3, JAK2, RRM1, TROAP, TRHDE, LEPROTL1, PHGDH, RBKS, RNF17,
AFG3L2, DCLRE1C, EDEM1, CRISP2, SLC9A8, GK2, SEC23IP, PAM16, GTF2F2, CRYBG1, NCOA3, CCDC88B, GTF2F1, ASPM, SLCO4A1, POLR3C, TNFRSF9, NOP14, SLA2, CHL1, E2F7, ZBTB32, STING1, SEMA7A, KATNB1,
DNAJC16, DDX3Y, ASB9, CER1, SLC35B1, ADA, ATP6V1D, SLC16A6, SAMSN1, NEB, TOP2A, MCM6, SRRM4, KIF17, IL13RA1, DCK, EPX, PGF, CD247, GPR139, DRP2, PKMYT1, DCP2, ELF1, PANX1,
SHCBP1, FXYD5, LAIR1, PLXNC1, CHRNA3, DPH1, POU4F2, UNC13A, FTSJ3, TANK, RPSA, MAJIN, SPRYD7, B4GALNT1, A1BG, GRK1, CCDC54, STARD5, RAD18, SLC39A14, SPO11, CPNE2, PRELID3B, VCAN, TRIM59,
TTC9C, ZDHHC21, SEPTIN1, ACSL6, NUS1, CABP4, GPR35, ETV2, BCAT1, GFI1, AGBL4, NUDT19, C1QC, KRT6B, MYBL1, FYB1, SMC2, BCL3, AIMP1, OR10C1, LRRK1, KPNA2, IPCEF1, ATAD2, IL12RB1,
POLQ, RINL, CPSF2, LITAF, USP50, ARSB, CTPS1, TMEM140, GNPTAB, SDAD1, SPAG5, GRAMD2B, AARS1, OCSTAMP, CDCA5, OTOF, SELE, BARD1, IFIH1, DEF6, PLD5, SCYL2, IGF2BP3, EN1, DOK2,
DENND1B, ACTRT1, ITGAV, SCPEP1, STK32C, KRTAP3-3, MRE11, OAS3, NSD2, CFB, RHOU, WASHC5, RPS6KA4, PLAT, DNMT3A, HOXD13, ABCC4, NCBP3, BLOC1S6, NAA25, SDCBP, GPR65, NPLOC4, CDH8, LGALS3BP,
SYT8, C16orf78, BAZ1A, KNG1, PSMA2, FHL2, TMCO4, GNG12, TNFRSF1B, CCND1, CST7, SAXO1, ZMYND15, COL1A2, PRR11, AIF1, SHC4, SUV39H2, ZFPM1, TICAM2, INCENP, MLKL, ELF4, PTF1A, SERPINB4,
RAE1, TPST2, PTK2B, FAM170A, KCNT2, NCAPG, KIF15, SF3A3, KIF2C, NOP56, SIK3, STK39, MRPS30, TEDC1, POLA2, NELL1, ARRB2, CD72, CASP4, CYB5R2, SSBP4, SNX6, TNFSF11, MAP4K1, TOR1AIP2,
MED12L, NKTR, MRPL36, RIPK1, TSPAN33, ITGA4, SAA1, ASNS, FCRL6, NUP54, RTP4, H2BC17, LCN2, NOSIP, C2, PDCD11, GNA13, GEN1, CD6, DMRT1, FANCA, IL7R, CLN8, TAF5L, CKAP5

Decreased expression (300):
TMEM121B PRPF6 AKAP7 YIPF7 KIAA1549 ALDH4A1 ITGA9 IDH3G STMN2 EML1 NOVA1 PURG MGLL CPSF6 TSLIG2 BAMBI FGFR4 CRABP1 TBATA LUC7L2 ETS2 KCNS3 DNAJC19 MMUT PROSER1
RBM20 DGUOK MYO1D LOC100129924 GHR CTSF MECOM FRAT1 POLR2M TBX22 PROCA1 ITGA8 CNRIP1 ALB XK NBEAL1 DOCK1 SLC4A5 SLC25A27 CDC23 PIK3C2G ZNF266 ADCY5 MORC4 NIPA1
ANKZF1 GJB6 MPV17 FYCO1 CHST9 PRTG PLCXD3 DSTYK ZNF12 KCTD15 ADRA2C CYBRD1 GPRASP1 LDHB NCALD MEGF6 CYTL1 NUAK1 WNT10B ABHD14B ZDHHC3 HACD3 SUCLA2 POU2AF2 DOP1B
DIPK2A FMNL3 SLC44A3 ZER1 MICOS10 MAF1 KLC4 MGST1 UBE2W CACNA2D1 SIRT5 SH3GL2 SLC5A12 MEF2A LIN28B ZNF764 SLC26A3 CLIP3 UBQLN2 HHATL EMC7 TMEM50A TMEM163 PRSS53 AMOT
PPP2R3A ARHGAP44 ZNF174 PNCK JAK1 EBPL UBR1 SOD1 DNAJC27 ITPR1 PRRC2B CPNE8 CASP2 MTX3 GLT8D2 SRR SSR1 P4HTM PYGM KBTBD13 TRIL RORB ADK RTN1 SLC19A3
SON CTNNAL1 MFSD6 STEAP3 TRAF6 PCDH15 SLC1A4 APBB2 CDK14 TMEFF2 HOXB1 NRG3 SAP18 WDR93 RSPO4 SPATA46 TAFAZZIN TRPC1 RXFP1 CD300LG ZFP28 RAX DECR1 LDAF1 GLB1L2
PCDHGA1 TMEM109 TMX4 CLDN18 USP34 GDE1 C1QTNF12 VSTM2A KRR1 MYL12A MAP1LC3B CRPPA HOXA1 OVOL2 ZNF644 TMEM41A FITM2 SCN5A ECI1 FBLN5 GLB1L3 TSPYL1 FMO5 HFE EDIL3
PDE4DIP REEP6 BAIAP2L1 C17orf58 ACE2 PLEKHA5 ZNF608 GULP1 NDUFB2 TTLL5 PLA2R1 DLAT KIAA0586 IPMK RYR2 ROBO2 CHST3 OTUB2 LTK ANO4 ZNF23 FZD8 CDH2 NCOR1 CLEC14A
PAPOLG KYAT1 VSNL1 TMEM64 LRRC4C ODAM DOCK6 TMEM38A OR6B2 SERTAD2 PNMA1 TMEM175 KRABD3 DCDC2 HTR4 IYD RECK LINGO1 FAM174A VPS28 GIT2 HOXB5 NHSL1 PURA KCNQ1
DIXDC1 GRIN3A OSBPL6 ZBTB20 STXBP4 KIR3DL3 DCDC1 NUDT7 IL5RA MASP2 MED28 KCNC2 ITIH6 METTL26 FAM3A RUBCN GNAL CDADC1 VPS33B MAGIX STX3 PHKB FBXL16 MIPOL1 FGF10
PPM1A FGF12 TMEM218 GNE TANC1 SLC25A17 TAF1A DCXR PGRMC2 PITX2 RNF130 MIB2 HAUS2 TRIM2 TP53BP1 STYX SGCG BRWD1 GABRA2 DPYSL4 GNA14 MAPK3 ULK1 ASPH ZFR2
GLO1 IRS1 ABCF3 PANK1 CEP70 MTSS1 QSER1 RFTN2 SEMA3E GMPR PGAP4 PJA1 STARD9 SGPP2 CYP2C8 CFAP107 FABP1 PRKG1 RTN2 DPP6 FAM120B PNMT BLOC1S1 FAM178B ATP1B2

Study: GSE37569
Link: http://www.ncbi.nlm.nih.gov/geo/query/acc.cgi?acc=GSE37569
